CPC013 PC3 6H-vorinostat-10.0
Homo sapiens, Enrichr library LINCS L1000 Chem Pert

Set type: genes differentially expressed after treatment with a drug or compound
Resource: https://clue.io/

Up-regulated or higher (69):
- ABHD5 (abhydrolase domain containing 5, lysophosphatidic acid acyltransferase)
- ACADL (acyl-CoA dehydrogenase long chain)
- ACLY (ATP citrate lyase)
- ACOT9 (acyl-CoA thioesterase 9)
- ADD3 (adducin 3)
- AHCYL2 (adenosylhomocysteinase like 2)
- ANXA2 (annexin A2)
- APBB2 (amyloid beta precursor protein binding family B member 2)
- APOE (apolipoprotein E)
- ARID1A (AT-rich interaction domain 1A)
- ASAP3 (ArfGAP with SH3 domain, ankyrin repeat and PH domain 3)
- ATP6V0A2 (ATPase H+ transporting V0 subunit a2)
- BIN3 (bridging integrator 3)
- BMP15 (bone morphogenetic protein 15)
- CACNB2 (calcium voltage-gated channel auxiliary subunit beta 2)
- CACTIN (cactin, spliceosome C complex subunit)
- CALCRL (calcitonin receptor like receptor)
- CAPN9 (calpain 9)
- CCDC144A (coiled-coil domain containing 144A)
- CCDC59 (coiled-coil domain containing 59)
- CCNA1 (cyclin A1)
- CCND1 (cyclin D1)
- CCND2 (cyclin D2)
- CD58 (CD58 molecule)
- CEP85 (centrosomal protein 85)
- CHMP4A (charged multivesicular body protein 4A)
- CHRD (chordin)
- CRISP1 (cysteine rich secretory protein 1)
- CYP2A6 (cytochrome P450 family 2 subfamily A member 6)
- CYP2R1 (cytochrome P450 family 2 subfamily R member 1)
- DCAF17 (DDB1 and CUL4 associated factor 17)
- DCHS2 (dachsous cadherin-related 2)
- DDX17 (DEAD-box helicase 17)
- DHRS12 (dehydrogenase/reductase 12)
- DNAH3 (dynein axonemal heavy chain 3)
- DPT (dermatopontin)
- DR1 (down-regulator of transcription 1)
- EDA (ectodysplasin A)
- ETV5 (ETS variant transcription factor 5)
- FMO2 (flavin containing dimethylaniline monoxygenase 2)
- GLP1R (glucagon like peptide 1 receptor)
- GNAI3 (G protein subunit alpha i3)
- GRM1 (glutamate metabotropic receptor 1)
- GRTP1 (growth hormone regulated TBC protein 1)
- GTF2E2 (general transcription factor IIE subunit 2)
- H4C4 (H4 clustered histone 4)
- HOXB9 (homeobox B9)
- KAT7 (lysine acetyltransferase 7)
- KHDRBS3 (KH RNA binding domain containing, signal transduction associated 3)
- LHFPL6 (LHFPL tetraspan subfamily member 6)
- MTERF3 (mitochondrial transcription termination factor 3)
- MVP (major vault protein)
- MYCBP (MYC binding protein)
- NOX5 (NADPH oxidase 5)
- NPAS2 (neuronal PAS domain protein 2)
- NUBP2 (NUBP iron-sulfur cluster assembly factor 2, cytosolic)
- OGFRL1 (opioid growth factor receptor like 1)
- PCGF3 (polycomb group ring finger 3)
- PRCP (prolylcarboxypeptidase)
- PRY (PTPN13 like Y-linked)
- PTPRF (protein tyrosine phosphatase receptor type F)
- RETREG2 (reticulophagy regulator family member 2)
- TAF7L (TATA-box binding protein associated factor 7 like)
- TGFB2 (transforming growth factor beta 2)
- VCAM1 (vascular cell adhesion molecule 1)
- WT1 (WT1 transcription factor)
- ZC3H7B (zinc finger CCCH-type containing 7B)
- ZNF512B (zinc finger protein 512B)
- ZNF586 (zinc finger protein 586)

Down-regulated or lower (52):
COL6A1 BBIP1 RUVBL1 ELK4 HAUS5 CALM1 GPR137 ELAVL1 HBB AMD1 FBXO21 LINC01565 NIPSNAP1 RFX5 TMCO1 SH3BP5 ASGR1 H2AC8 HROB PCLAF CROCC DCAF6 DDX4 DYNLT3 NUDT21
DMAC2L CTNND1 PRR15L ARHGAP32 DKK3 GNPDA1 EXOSC4 BHLHE40 PREPL GABRR2 CASP3 GRIN1 KNG1 GSTM3 ABHD17A DAXX BBS4 LPGAT1 LYRM1 ARHGAP33 DEGS1 ACTR5 CAMSAP2 EIF2AK1 NUSAP1
RECK METRN
